# Cell-essential genes and growth restrictive genes in spheroid growth conditions in NCI-H2009, 3D spheroid growth

Organism: Homo sapiens
Source: BioGRID ORCS
Library: Bassik Human CRISPR Knockout Library (CRISPRn, knockout, Cas9)
Format: Pool, positive and negative selection
Genes scored: 19988
Analysis: Phenotype scores based on log2 fold enrichments
Hit criterion: Score.1 (T-score) < -2.5 OR Score.1 (T-score) > 3.0
Study: Han K (2020), PMID 32238925

The authors grew cells on low attachment plates to allow for 3D spheroid growth which more closely mimics the tumor environment|KO of genes with a positive T-score results in increased proliferation, suggesting the gene normally acts in a growth restrictive manner. KO of genes with a negative score results in decreased proliferation, suggesting the gene normally acts in a cell-essential manner

Hits (1933):
CCNQ, KDSR, ROMO1, LAMTOR2, COA7, SLC7A5, ZNF217, NKX2-1, ALG12, MCL1, TARS2, RNASEH2A, OR4F17, SUPV3L1, HSD17B10, RAB10, CNPY2, YBEY, RPL11, FKSG49, DAZAP1, HUS1, EIF1, STAT3, TAMM41,
INTS6, SYVN1, LARP7, LAS1L, ILF3, ITPK1, BAP1, MED16, JUN, MRPL18, SOS1, SEPHS2, PPP4C, SMNDC1, PGLS, PHIP, PPOX, MEMO1, SEPSECS, MTR, NDUFB10, LIPT1, ADSS2, FDX1, SCD,
RBBP4, MRPL37, TPI1, DHODH, TEDC1, SAMHD1, MRPL53, FITM2, MRPL57, USP7, MVD, RAF1, ELP5, MPDU1, ARID1A, ELP1, GFM2, BCL2L1, KAT6A, MOCS3, HMBS, UQCRC1, ODR4, TLE3, TOP3A,
DBR1, KCTD10, GAB1, COX15, SCO2, XRN1, MEN1, CCNE1, MARS1, CERS2, PDXK, HEMK2, MRPL2, ZMYND8, SDHD, SPPL3, CCT7, TUBE1, PHF23, UROS, ANKRD52, NHEJ1, NHLRC2, JUNB, UFC1,
COX5B, PELO, NEDD8, CYB5B, FNTB, BIRC6, CDAN1, MLLT1, DNAJB11, ZMPSTE24, MRPL39, TAFAZZIN, COASY, STK11, MRPL4, DDX6, TOE1, NPIPA8, PPCS, LIPT2, INTS10, RUVBL1, FBXO11, HIRA, NDUFC1,
ARF1, CCT5, NIBAN2, PDPK1, LUC7L3, AC005082.1, GRHL2, EEF1A1, PEX10, NAMPT, PAICS, IPPK, WDR24, DMAP1, G6PD, RPL18A, WDR18, METTL1, WDR77, NCAPG2, PEX26, HAUS8, ACTR3, FDXR, FTO,
TUBB4B, ATP5F1A, SP3, MRPL51, INTS15, KDM8, COA5, TEN1, TAF1A, CTU1, FPGS, NDUFB9, MRPS15, AHCY, MTOR, NDUFS8, NAE1, OSGEP, HARS2, AC002451.1, ALAD, COX6B1, LDB1, TIMMDC1, HSPE1,
SEL1L, DDX55, NFRKB, RIOK2, DERL1, MPI, TUBD1, SARNP, AP000304.12, H2AX, NUDC, DDA1, BRAT1, PTPN11, MED12, PGM3, RAD51B, PDRG1, TOMM70, NDUFS2, MRPS18B, UFSP2, UXS1, THAP12, ATP5F1D,
MVK, RANBP9, RP11-322L20.1, RPUSD4, RPA3, DIMT1, MRPL13, DDX28, TOMM20, URM1, NDUFA1, TRMT61A, SLC2A1, ALG1, CYCS, EEFSEC, SLC25A26, RAD9A, TBC1D5, TRNT1, WDR73, KLF6, PFDN1, MRPL41, ATP5PB,
PPP1R35, SLC4A7, WDR82, DNLZ, RPL6, CNOT8, WARS2, PPCDC, ADSL, RBM12, HSD17B12, USE1, SACK1H, GTF2H4, PCYT1A, NDUFAF3, RUNX1, COPS8, METAP1, VARS2, GAPDH, PWP2, DDI2, PMM2, TELO2,
AHCYL1, RPTOR, RSL24D1, DPH1, GABPB1, MGAT1, NRDC, FECH, NBN, CTU2, EWSR1, IDH3A, TIMM22, BMPR1A, UROD, DDX23, ELP2, TRAPPC1, RBM33, RPS3A, SMARCB1, RTTN, S100PBP, SDHA, CHMP6,
MRPL49, CENPM, PHF6, NAPG, NUP85, PHF5A, TADA2B, PDSS1, AC007216.2, RPS8, PPA2, PARG, INPP5A, NDUFAB1, CCS, MTRR, WWTR1, WDR74, RIC8A, EGFR, GRB2, OSTC, RPL12, CPSF4, ATP5F1EP2,
DPM1, MRPL45, PDS5A, IPMK, PDCL3, RMND5A, MBD2, MAD2L2, TPT1, LONP1, DPH6, SMAD4, TUFM, NME6, MRPS25, FAAP24, SNRNP40, MRPS6, ATP5F1B, NDUFS5, SPOP, EXOC3, EIF3I, TIMM10, EMC6,
CSNK2A1, TRMT10C, IPO5, MYBL2, LRIF1, TIPRL, ENO1, SSBP1, THG1L, DCLRE1C, EXOC8, PSMA5, SLC5A3, NKAP, PEX5, AMBRA1, TMX1, KM-PA-2, NARS1, NFIC, PEX6, LIAS, MED25, DTYMK, MYC,
LAMTOR4, ELF3, PGGT1B, MRPL33, URB1, RER1, CFAP20, DPH3, ELAC2, TBCB, DDX1, DDX5, PHB2, SEH1L, PPAT, RNF139, MRPS27, NAA25, TTI2, FAF2, MRPL32, ACTR8, PRELID3B, MRPL28, EMC1,
RBFA, KIFC1, CLCC1, RCOR1, ACTR6, ELOC, HSPA13, SNF8, UQCC1, NMNAT1, NDUFS7, DHX9, TKT, APEX2, ZBTB7B, SYS1-DBNDD2, PCBP1, PSMA7, PPAN, NSD2, ID1, NSF, PKM, UBA3, LRIG1,
RPL7L1, PTPA, UBE2G2, SBDS, AASDHPPT, FDX2, FEN1, PSTK, PRMT7, TRIT1, ZNF687, PSMG3, C1QBP, NDUFV1, SAMD4B, WDR26, CDK7, PLEC, TRAF2, UBE2M, SMC2, SPCS3, GET3, NUDCD3, SRSF11,
CHD8, RPS4X, TGIF1, DOLK, PFN1, RPE, ALG3, PSME3, SEC61B, MRPL14, ATP5PO, COX7B, NAA10, NSMCE4A, INTS3, CNOT9, MTPAP, MRPS18A, UBA5, DMAC1, EIPR1, AURKAIP1, AP1G1, ATP6V0C, HDLBP,
ZBTB24, FAM91A1, LIFR, ALDH18A1, TRAIP, CAP1, CGB3, TWNK, ACR, EIF4G1, SNAI1, TFAP4, RTF2, SASS6, AMD1, NUBP1, THOC5, ACTR2, MTX2, HTATSF1, POLR1H, GSDMC, ADAT2, SP1, RP11-894J14.5,
DNAJC11, ZBTB7A, ELP6, REXO1L10P, SLC33A1, CDIPT, CMPK1, MRPS22, YIPF5, BIRC5, NDE1, MAPK1, VRK1, WDR83, TMEM41B, DDX10, E2F1, MRPL24, KDM1A, PRPF6, CCAR1, C6orf62, MOB4, GNB1L, EIF4ENIF1,
RCC1L, JAK1, NOP2, SKA1, CR769776.1, ATP6V1G1, BLTP2, SF3A3, ZNRF3, NEK1, TFDP1, COPG1, RACK1, BRAP, PRC1, SCRIB, FIS1, BRIX1, VEZT, HSCB, XKR7, PRKDC, RPN2, ELL, GMEB1,
CDIN1, CKS1B, UBE2H, ACOX1, EIF5, FANCF, NDUFS1, SET, UQCRQ, THOC6, FBXL18, DHRSX, CFAP410, ELAVL1, RPLP1, RRP1, WDR1, EXOSC2, DPH5, XPO5, TSR2, ERCC4, FANCG, CIAO2B, UBE2Q1,
TRIR, TYRO3, NELFB, HEATR1, GNPNAT1, AC004824.2, CNOT2, KMT2B, WDHD1, DTL, ISG20L2, IBA57, HSF1, PIK3C3, RAD51C, VHL, ARMC7, DLD, SUMO2, SEC62, SEC63, IGF1R, CNBP, INO80, AARS2,
DOT1L, NR2C2AP, CCDC12, FLII, PCBP2, YEATS4, AIRIM, BOLA3, ICE1, ALDOA, COX7C, S100A10, PTGES3, GNL3L, DCP2, PFDN5, TIPARP, TBL1XR1, NAA20, WDR48, MCPH1, NARS2, RFT1, AARS1, NDUFA8,
PPP1R8, RPL21, HSPA14, CDKN2AIP, TBC1D31, NBPF11, ATIC, CREB1, DR1, PFAS, NPIPA1, ZNF622, CCNC, PDS5B, UFL1, MRPS10, SWI5, ZC3H7A, MCM5, PEX16, MATR3, YKT6, IGKV3D-11, DDX49, HK2,
KPNA2, MCM6, BTAF1, WDR55, RNF43, MRPL52, ARPC4-TTLL3, STT3A, EED, NVL, PEX3, PKMYT1, COPS2, PGD, ALG5, RNF20, POLR1B, CCNH, ABI1, DNAJC2, CPSF3, NDUFAF5, USP24, ALAS1, RAD1,
XPO1, EIF3M, DNAJC8, TUBGCP4, MRPS2, SLC25A28, EIF1AD, CDK1, NDUFA6, IRS2, STAG2, EXOC2, H1-4, PCNA, DCAF7, TOMM40, CIAPIN1, AP2A1, DKC1, PFDN6, CARS2, SMC1A, MTCH2, ZNF706, PGP,
INTS13, IPO11, GET4, HCCS, HNRNPA2B1, RAD51D, GEMIN2, ANAPC11, COX4I1, HES1, RPL3, VPS35, BCCIP, UGGT1, ATP1A1, PPA1, URB2, ACIN1, CCDC51, BCL2L12, TSLIG3B, DPY30, PCED1B, PRPF4, SNUPN,
TRUB2, PPIE, DCPS, MRPL42, NGLY1, IARS1, RABGGTB, RRAGA, LSM7, CKAP2L, MRPS12, RSL1D1, NDOR1, GPI, IL6ST, GTF3C5, WRAP53, TP53TG3B, AP000721.4, PPP6C, SLC35A2, SNRNP25, BCAP31, TMED2, HNRNPU,
RREB1, PMVK, PHF8, DNMT1, ANP32B, UBR4, BRF2, TASP1, DOHH, ASPM, RPSA2, PDCL, TAF13, DCTN1, NDUFB7, VPS29, ELP3, ALG9, FOXK1, NSMCE2, TIMM23, CEP295, CSE1L, GPX4, KRAS,
OXA1L, SLC25A3, CEP135, YME1L1, MRPS17, RP11-1102P16.1, PFDN4, SNRNP70, GTF3C4, ACTR1A, DIS3, RP11-944C7.1, LA16C-431H6.6, SLC16A3, NCAPD2, NUTF2, KIN, CABIN1, NBPF14, PEX14, PRKAA1, PSMB5, USB1, CTD-2545G14.7, ATP6V1B2,
RPS5, VPS26A, HINFP, ZBTB11, MRPL27, RBM47, FASTKD5, MRPL36, MRPL11, UTP4, RP11-65D24.2, KMT2D, SUCLG1, BAIAP2, PARS2, GDE1, THAP11, CTDSP1, NSMCE3, TFRC, NUP62, FXN, ATP6V1D, SRPRB, MRPS24,
SRPRA, RANBP1, RANBP3, PDCD6, JMJD6, MRPL35, DCLRE1B, MRPS5, POLD2, SS18, CCT8, MAU2, KIF4A, MRPL48, MRPS33, PNPLA2, RPRD1B, USF3, MERTK, KAT7, MRE11, AL445665.1, HDAC3, SCYL1, H2AZ1,
LETM1, CCP110, PPIH, PPME1, C9orf78, GPN2, PI4KA, AC009065.1, DPH2, GARS1, HMMR, POLRMT, ATP5PD, OLA1, KLHL12, EAF1, UBE2QL1, GJA8, DNM1L, LSM4, MBTPS2, OTUD5, PKN2, THRAP3, DDX17,
MCMBP, NADK2, UBE2D3, ENY2, AHNAK, CAD, CUL1, ARPC2, IGKV2D-40, ALG2, SCGB1C1, RP11-127H5.1, AP001024.1, TMEM165, PNPT1, SRSF7, RABGAP1, RP11-598P20.5, YARS2, UBA6, DCP1A, ACO2, CDYL, NUP50, U2SURP,
POC1A, VIRMA, PTPMT1, TSEN54, CDC123, INTS2, NCAPG, TEDC2, NECTIN4-AS1, DDB1, EIF3H, HUWE1, FBXO22, CDCA8, NUCLEOLIN, UXT, SNAPC5, CPSF2, METTL16, TIMM50, GOLGA6L1, LDLRAD1, GPHRB, IREB2, RAD21,
TERF2, BECN1, STOML2, VPS13D, SUPT20H, TTC27, RNASEH2C, SAMD1, CGB8, CDRT15P3, AC011997.1, ERCC3, MED30, ILF2, ATP6V1F, WDR43, ARID4B, LINC00999, PDZK1, KDM2A, HYPK, QRSL1, SYPL2, RNGTT, BAZ1B,
KATNB1, MRPS18C, MRPS9, KARS1, MCM3, ORC5, MRPS31, POLR3C, FARS2, WDR4, XRN2, VPS52, TARS1, POT1, RNASEH2B, SFR1, DNAJC13, CAND1, FH, SUCLA2, FZR1, SDHAF2, DARS2, GRK2, CTD-2410N18.5,
RNF25, PSMA4, SMG7, PRPF19, POLE3, PPP1R12A, PEX13, AXIN1, SMC3, SMG6, GTPBP8, FAM27D1, RP11-795F19.5, COX10, TNPO3, MAFG, PMP2, VDAC1, TM9SF2, MRPS21, MED9, UBALD1, ABCB7, BYSL, MARK2,
FOXM1, PGAM1, TIMM17A, VPS25, FRG1BP, DDOST, FANCE, MMACHC, OR4A15, BAG6, LAMTOR3, CITED2, MSTO1, PHF12, ZNF511, RPS27A, SNRPB2, XRCC2, GPKOW, CXXC1, SFMBT1, HAUS7, ZMAT5, WASHC5, BSG,
DHPS, CIRSR, CEP43, PAXIP1, TRNAU1AP, TENT4B, KLHDC3, RP11-108K14.8, AC093157.1, PRKCSH, RNF8, BOP1, ESRP1, YRDC, VMA22, KAT14, DARS1, GALE, GCSH, ZNF148, GLYR1, ISCA2, AL353608.1, PPP1R2, RPL35,
SIT1, GNL2, NUP43, DCAF1, PITX2, EIF2B3, POLR1G, YY1AP1, GOLPH3, ING5, NDUFA10, TCP1, MLF2, OR6N2, KTI12, ZNG1F, GAS6, C19orf53, MRPS16, WDR20, HIGD2A, PPIAL4G, CTD-2006C1.10, SGF29, GSPT1,
MCM7, NUP98, INSIG2, RNF121, ALKAL1, RP11-399J13.3, AC002472.1, ZNHIT2, USP9X, DNAJA3, G3BP1, RPP30, TBL3, SHQ1, S100A16, CCDC137, RP11-542C16.2, DPF2, RGP1, CDC37, MECR, PUS3, NUDCD2, PGK1, RAD23B,
RRM2, EMC3, MRPS34, TUBB, HTD2, AP003041.2, ATP4B, HARS1, PCNT, IPO8, RBM48, RIC1, DYNC1I2, NFIL3, RPL37, STAU1, RRS1, METTL17, RPS29, SREBF1, DLG5, RNF40, EDC4, WDR12, TAF3,
ALG14, SHLD3, FBL, MNAT1, TTC4, BUD31, DMAC2, KCTD16, MLST8, WDR36, MAD2L1, RPLP0, ZZZ3, TFB2M, BX088651.1, AL354718.1, ZPR1, GTF2E1, MTHFD1, UMPS, PMPCB, FBXO5, TRBV6-5, TRAPPC4, SARS2,
FTSJ3, COXFA4, RPS10, STXBP3, ZNF281, SS18L2, ING3, SRBD1, DHX35, MED19, ELOB, RECQL4, COX17, ARFRP1, HYOU1, ARIH1, DPM3, CGB2, HNRNPA3, UQCC3, KRT18, NRF1, NUMA1, SRP54, XRCC3,
OGT, MRPL22, GEMIN8, MRPL47, CHMP7, TRAPPC5, RSPH9, P2RY2, YARS1, DNAJC21, LINC02912, RMP64, PEX12, SEC13, ZBTB17, KPNA6, GMPPB, WIZ, DYNLRB1, ATMIN, SENP6, LAMTOR1, CARS1, EXOSC7, MBTD1,
INTS8, GINS3, GGT2P, SERPINB6, ANKRD17, PYGO2, PET100, CIART, ERCC5, RPL27, SRSF3, GTF3C3, TPX2, NGDN, COX16, LRRC14B, OR7G3, POLE2, SLC7A1, CCNK, PIAS3, CCT2, MDN1, NIP7, PPIL1,
GAR1, PRMT6, DOLPP1, NKAPD1, MEPCE, AFG2A, BOD1L1, PUM3, RNF113A, RPAP1, ELP4, RNF181, YPEL5, SHLD2, FAM174C, CAPZB, CBFB, TP53, CEP57, SETD1A, PREB, HEXIM1, ATP6V1H, PANK4, ZNF574,
ANKRD20A4P, ACSL4, UBE2K, RPS28, UAP1, PRPF3, GLMN, NUP160, SIN3B, SUGP1, XYLT2, PPIAL4D, MIR3654, LIG4, FBXL7, PES1, CDC42EP4, IGKV3D-7, XPO4, AAGAB, PYROXD1, COX14, LCE1B, SPMAP1, RP11-683L23.1,
PPP2R1A, MFN2, IPO7, DDHD2, GTPBP4, OR4A5, CACUL1, OST4, ICE2, COX8A, CPD, NDUFB5, ZFX, CFLAR, EMC2, DCTN3, THAP1, RSRC2, CBLL1, RBM17, LSM11, CDC20, ETF1, GNB2, GPATCH4,
KANSL2, RIF1, TRMT5, NOL6, POLDIP3, SELENOF, RBM39, UTP18, VPS53, C3orf38, AP001024.2, AC138655.1, APCS, CENPI, HNRNPK, IMPDH2, PKNOX1, SCFD1, ACAD9, IPO9, INTS12, ALG8, C5orf34, FKSG62, IL6R,
PLCB3, ZHX2, NOC2L, MRPS7, ARGLU1, NLRP6, STT3B, CDK2, ARPC3, FRMPD1, PNISR, CHMP5, MRPL50, TEFM, SACK1A, SDHAF1, FANCA, SCO1, SLC20A1, RAE1, PRPF38B, MRPS26, TGS1, CEP295NL, AMY1B,
ATP6AP1, CCNB1, COX11, KIF22, TRIM37, PRDX1, RPS16, SNRPB, CFDP1, SRCAP, NTMT1, VCX3A, WDR33, NOP10, AC110615.1, DYRK1A, RBBP5, TP53BP2, CCDC6, RUVBL2, MARS2, HSP90AB1, TRAF3, CTNNBL1, LTO1,
NFE2L2, RPL5, RPL9, NR2C2, BRD1, TFB1M, GINS2, PINX1, RGMB, SNU13, FDPS, PHB1, RPL29, CDK10, VAPA, CLPX, NUDT21, MRTO4, EMC4, BCOR, POLD4, RMI1, GARNL3, PPIL4, TMEM65,
DEFB128, EEIG1, HSPA4, HSPA5, MDC1, MIS12, FLAD1, CEP57L1, COPB1, H1-5, HSF2, OGDH, POLR2A, PSMA2, AGO2, KANSL3, YIPF2, MRPL55, SPATA31A3, RP11-585F1.10, FRG1, KAT2A, GTF2A1, CXCR2, NDUFC2,
SYNGR3, PDIA6, LSM3, DGCR8, C8orf44, CCNL1, TRAPPC13, BRAF, DDX39B, ABT1, ZC3HC1, ZFR, TOMM22, NUP37, KIF18A, CHURC1-FNTB, P4HB, POLE, PPP1R10, RNH1, HSP90B1, PTP4A1, PRSS16, EXOSC8, ZNF292,
NOB1, DNAJC19, RNF151, WAPL, GATB, CDC25B, SRF, DRAP1, SUGT1, TLK2, SPC24, LEMD2, RBIS, DUX4L5, TMX2-CTNND1, CCT6A, MIPEP, UPF1, USO1, WDR7, ARHGDIA, ATP5PF, CCN3, RPS27, SAFB,
SRP9, TPM2, PLK4, TUBGCP2, RTEL1, RAD51L3-RFFL, VPS51, DDX52, POLG2, CNRIP1, ABCF3, TRIM49, VPS16, SREK1, LINC01561, RPA2, URI1, IPO13, UQCR10, RAB25, RNF185, MAL2, NPIPB6, AC139426.2, ATM,
KLF5, COL4A1, EIF3B, NXF1, CHERP, COPS6, PELP1, DCTN4, CASKIN1, FANCM, UTP15, MRPL43, EARS2, TAPT1, LCLAT1, MSL1, KIF20B, ATP5MG, CTCF, TRA2A, COQ4, OR4F16, KLF16, MRPL10, H2AC19,
PTTG1, TFG, SRSF10, PUF60, ZNF777, GRPEL1, SH2D6, CSNK1A1, NDST1, SSRP1, TTPA, TSFM, POLE4, MMS19, E2F8, ANXA13, NDUFV2, RPL8, RPL38, SNRPD1, FOSL1, SRRM1, AKAP8L, ZNF638, HCFC2,
GPATCH2, CIAO3, CEP97, H2BC18, RBMXL1, RP11-512M8.5, CHD1, DHFR, DPAGT1, HMGA1, HNRNPH1, PRIM2, FNBP4, MYEOV, TXNL4B, GID8, METTL14, ATL2, YJU2B, TRAF7, LRATD2, WASH4P, PIM3, CRAMP1, TTC1,
SF3A1, EHMT2, IKZF2, TASOR, RBM28, PHF10, CCDC134, GPIHBP1, AL356356.1, AC061992.1, IDH3B, NDUFA9, PSMA3, XRCC1, IGKV1D-43, ABHD11, H3C15, CTC-260F20.3, CTD-2545M3.6, ARF4, ATP5ME, EFNA1, RPL22, UBE2L3, IGKV4-1,
RPF1, WDR75, MTSS2, B3GALT6, FAM133B, RP11-295P9.3, FNTA, PFDN2, ANXA9, PEX11B, CCT4, METAP2, UBE2T, REXO1, ADIPOR2, CCDC74B, UBN2, BUB1, GLE1, SNRPE, USP5, TXNL4A, MLLT11, MED31, DNAJA4,
GTPBP10, ATP6AP1L, BUD23, RAD51, RPL35A, SOD2, RPIA, IGKV1-39, EXOSC1, FANCL, DDX27, C8orf33, DSCC1, RPP21, MRPL54, MAP1LC3B2, ABCD1, SHMT2, DPM2, EXOC5, MSL3, MCAT, NRDE2, TRIM61, RP11-487E13.1,
AL590452.1, LILRB1-AS1, ATP5F1C, EXT1, PIK3CA, SHMT1, PDE4DIP, EXOSC4, CIDEC, SLC4A11, AGAP4, REEP3, FAM229B, MTERF3, AC104472.1, ADAP1, NUDT4, CHCHD5, PAQR4, TAF8, FAM153B, OR1B1, RP11-603J24.9, COX7A2, NDUFA3,
PEX1, CLPP, EIF3F, NUP188, NOL7, RFK, MRPL38, MRPL9, RP1-309K20.6, MTERF4, CDK11B, RPS23, RBM14, NTAQ1, EMC7, ILRUN, NAA50, TATDN1, CCDC77, DCTN5, TMEM54, IRS1, PHF2, PRKCE, DNAJC3,
SKP2, RAD50, TRMT1, BRK1, IL36G, S100A14, LPCAT1, RPF2, FBXO32, TRIQK, AC016885.1, EEF1G, NDUFB4, RPL10A, BRPF1, KLF7, ARHGAP29, IGLJ1, UBE2J1, UPB1, FAM204A, PSME3IP1, ZNF563, KIF23, MARCHF6,
SPTLC1, FRS2, CEBPD, CYC1, EXOC1, LRFN4, ARMH3, RP11-849H4.2, KRTAP10-2, ZGRF1, PNN, SKP1, TIMELESS, EFTUD2, CHORDC1, IGLV5-45, MRPS28, SMU1, DHX33, CIP2A, SAP130, EXOSC6, MRPL21, CENPE, S100A1,
TUBG1, DNAH17, DDX18, RAD54L2, ERCC6L, ANO8, SKIC8, WFDC10B, SSBP3-AS1, ADCY9, ERH, PTBP1, H2BC17, ADAMTS4, JTB, LSM14A, ECSIT, NOP16, SYS1, KRTAP13-3, BPTF, RAB13, TBCD, TTF1, VARS1,
TAF6L, USP48, MED10, RPS19BP1, LRRC42, TSGA10IP, KANSL1, GOT1, LIF, KMT2A, XRCC5, FADD, GAB2, UTP14A, CLASP2, FAM120A, FAM32A, CACTIN, MRPL17, NOC3L, SUDS3, LSM10, NSMCE1, INTS11, RPL15,
SNRPD2, UGCG, SHOC2, IER3IP1, PNRC2, CDK15, MIMS1, C1orf74, CCDC71L, BEX5, DLST, RAB6A, SMARCA5, ARHGAP11A, RPRD2, C1orf56, PSMG2, MARCKSL1, GPX6, UFD1, LCOR, CTB-50L17.14, SEPTIN7, GPS1, PSMD13,
UBAP2L, ECD, HIPK2, TRIAP1, BRD9, ZNF343, CEP63, PON2, RABIF, CUL3, CPQ, B4GALT7, SUZ12, NDUFAF4, MARCHF5, HEATR3, KIDINS220, CSRNP3, TMEM68, FAM149B1, TMEM256-PLSCR3, RP11-565P22.6, ATF1, BUB1B, GUK1,
SNRPA, TAF2, TALDO1, GET1, NXT1, NGRN, LCMT1, MRPS23, OLFM2, PABIR1, IGHV1OR15-1, OR14I1, COX6A1, GTF3A, NCBP1, POLR2B, PRDM15, NBPF9, ANKRD63, DLG4, XRCC6, RPL18, SUPT4H1, ITGA10, AP3D1,
EIF5B, TCFL5, TOB2, PRRC2C, NLE1, KLHL15, GFM1, DIPK1B, PRR9, ARIH2, HOXC10, CERS6, ERGIC1, ETS1, PTPN1, RBL1, CPNE8, JUND, SPRED2, CCNF, CTNND1, RP11-159G9.5, FIBP, NRAS, RALGAPA2,
GNPAT, ETV6, PSPC1, UBR1, FBXL20, DUSP6, ZAR1, PTEN, PIGF, GABRA4, TAF15, PTPN12, NPEPPS, ST14, SRSF5, CAB39, PDHA1, RALGAPB, HTT, CMTR2, PAN3, SIPA1L3, MYH9, CTNNA1, ROCK2,
E2F7, NONO, YWHAE, EPC2, LATS1, ANAPC7, KLF3, PAX9, VGLL4, RBFOX2, ATE1, PPP4R3B, INPPL1, MDH2, PRR12, PDHB, PTPN14, IRF2BP2, ROCK1, ERRFI1, PALS1, SOX2, MAP4K3, KMT2C, AJUBA,
NF2, NF1, PDCD10, CTNNB1, CDH1, LZTR1, TAOK1, FRYL

Cells: NCI-H2009 (Lung Cancer Cell Line)
Setup: Timecourse, 21 Days, 3D spheroid growth
Phenotype: cell proliferation
